Organism: Homo sapiens
Source: Enrichr library LINCS L1000 Chem Pert
Set type: genes differentially expressed after treatment with a drug or compound
Resource: https://clue.io/

Up-regulated or higher (71):
APOOL RNASEH2A PKLR CDK17 RGS5 STIMATE PODXL SLC38A7 NTRK2 PLXNA1 PLXNB1 SLC30A10 PLXDC1 SPINK2 SSTR3 SMC1A RPL18 SOD2 SIKE1 SRGN C6orf62 ERC2 POLG2 PODNL1 ATP2C1
RREB1 SQLE PLP1 PRX DNAH9 RPA1 PHGDH HADHA KANSL1L NR0B1 RFPL2 SOX11 RIMS2 PLSCR2 PLS3 POLR2J SLC22A1 RPL31 ADH5 POLR3F DDX60 EDA2R MELK SRC POP5
NPEPL1 SPPL2B LOXL1 SLC29A1 SPN SLC38A6 AMACR SRPK3 MNAT1 CYP3A43 PTK2B UBE3B RITA1 IGHM HSP90B1 ZNF586 RHOV RFX1 SNAPC3 AZGP1P1 NQO2

Down-regulated or lower (38):
ALDH7A1, ALOX5AP, ATP2B1, ATP6V0A1, AURKA, BCAR3, CARMIL1, CES3, CHIC2, CHN2, DAXX, DDX3X, DENR, DR1, DUSP3, EFCAB11, EIF1AX, EPAS1, FDFT1, HAVCR1, HUNK, LINC01565, MAPKAPK2, NOS3, NPRL2,
NUS1P3, PSME2, RAC2, RECK, STAT5B, YRDC, ZNF783, ZNF787, ZNF79, ZNF862, ZNHIT2, ZNHIT3, ZNHIT6

Gene set: CPC008 PC3 6H-ncgc00182371-01-10.0
